Gene list: 2,6-dimethylpiperidine-4543
Species: Homo sapiens
Database: Harmonizome dataset CMAP Signatures of Differentially Expressed Genes for Small Molecules
Set type: small molecule perturbation
Association: gene-small molecule associations by differential expression of gene following small molecule perturbation
Measurement: gene expression by microarray

Increased expression (98):
ACRV1, ACTN2, ADAM22, ADGRG1, ALDOB, ARPIN, B3GNT3, BTN3A2, CACFD1, CAMK4, CASP10, CASP5, CFAP68, CFTR, CHRNG, CLCN6, CLDN17, CNN1, CTNS, CYSLTR1, DAPK1, DBNDD1, DDX43, DNAJB12, DNMT3A,
DOCK6, DOHH, E2F4, FAXDC2, FCER1G, FGF4, FNDC11, FZD1, GFOD2, GLRA1, GPLD1, GREB1L, GSK3A, GYG2, HDAC11, HOXD11, ICOS, IGHG1, IGSF1, IL1R1, ITGA2B, JUND, KDM4B, KLF1, KMT5A,
LRP1, MAGI1, MAPRE3, MEAK7, MLXIP, MVB12B, MYH14, NDUFAF5, NDUFB7, NGF, NHERF2, NPTX1, NR4A1, OR10C1, OXCT2, PAPPA2, PCDHB17P, PCYT1A, PIK3IP1, PLEKHS1, PPP1R7, PRKCA, PRUNE2, PTCRA, RAB11FIP3,
RAB3GAP2, REEP2, RGS3, RPL10L, SBNO2, SCARB1, SCN11A, SCN1A, SH2B1, SHMT1, SRSF1, ST7L, SUGP1, TAT, TMPRSS4, USP29, UTRN, UTS2, WT1, XDH, ZCCHC14, ZNF268, ZNF589

Decreased expression (99):
ABCA7 ABTB2 ACSL4 ADCY7 ADGRG2 AEN APOL6 ARL14 CENPQ CLCN5 CPED1 CPLANE1 CPNE7 CRISPLD2 CXCL3 DDX6 DLEU2 DRC4 EHD3 ERAP2 ERCC2 FBXW7 FGD1 H3C1 H3C8
HDAC5 HDAC7 HDAC9 HIRIP3 HOXA4 IGSF3 ITPKA KIRREL1 KLF3 KLHL36 KRT6A KRT8P12 LNPEP LRRK1 LYPLA2P1 MAGEF1 MAP3K20 MAP4K2 MBL1P MFSD6 MNX1 MON1B MOXD1 MRNIP MT1M
MTA2 MTERF4 MUC3B MYO1D NALF1 NCBP3 NCS1 NDP NFKBIL1 OSMR OVGP1 PACS1 PARM1 PDE12 PLEKHF1 POLL PPCDC PRKAA2 PRKX PRSS8 RABL6 RGS17 RHOBTB2 RTL10 RUNX1-IT1
SAMD9 SCG5 SEMA4D SETBP1 SLC20A2 SLC35C1 SLC43A1 SOBP SPEG SYNGR3 THBS3 TNRC6B TPST2 TRAPPC14 TRDMT1 TUBA3C VASH1 ZFP30 ZHX2 ZNF37BP ZNF510 ZNF623 ZNF667 ZNF862
